# CPC006 NCIH508 6H-narciclasine-10.0

Organism: Homo sapiens
Source: Enrichr library LINCS L1000 Chem Pert
Set type: genes differentially expressed after treatment with a drug or compound
Resource: https://clue.io/

Up-regulated or higher (121):
- ACAA2 (acetyl-CoA acyltransferase 2)
- ACSF2 (acyl-CoA synthetase family member 2)
- ADAMTS7 (ADAM metallopeptidase with thrombospondin type 1 motif 7)
- ADCYAP1 (adenylate cyclase activating polypeptide 1)
- ADRA2A (adrenoceptor alpha 2A)
- ADRA2B (adrenoceptor alpha 2B)
- AMDHD2 (amidohydrolase domain containing 2)
- ANGPTL2 (angiopoietin like 2)
- ANKRA2 (ankyrin repeat family A member 2)
- AP2S1 (adaptor related protein complex 2 subunit sigma 1)
- APBA1 (amyloid beta precursor protein binding family A member 1)
- APOE (apolipoprotein E)
- AQP1 (aquaporin 1 (Colton blood group))
- ARHGAP33 (Rho GTPase activating protein 33)
- ARHGAP35 (Rho GTPase activating protein 35)
- ARID5B (AT-rich interaction domain 5B)
- ARIH1 (ariadne RBR E3 ubiquitin protein ligase 1)
- ASAP2 (ArfGAP with SH3 domain, ankyrin repeat and PH domain 2)
- ATP11A (ATPase phospholipid transporting 11A)
- ATP2B1 (ATPase plasma membrane Ca2+ transporting 1)
- ATP5MJ (ATP synthase membrane subunit j)
- ATXN2L (ataxin 2 like)
- BAHCC1 (BAH domain and coiled-coil containing 1)
- BCL7C (BAF chromatin remodeling complex subunit BCL7C)
- BMP10 (bone morphogenetic protein 10)
- BTN2A2 (butyrophilin subfamily 2 member A2)
- C11orf71 (chromosome 11 open reading frame 71)
- C1orf116 (chromosome 1 open reading frame 116)
- C1orf35 (chromosome 1 open reading frame 35)
- CACNA1I (calcium voltage-gated channel subunit alpha1 I)
- CACNG4 (calcium voltage-gated channel auxiliary subunit gamma 4)
- CACNG5 (calcium voltage-gated channel auxiliary subunit gamma 5)
- CALU (calumenin)
- CAPN10 (calpain 10)
- CARMIL1 (capping protein regulator and myosin 1 linker 1)
- CBLB (Cbl proto-oncogene B)
- CCDC59 (coiled-coil domain containing 59)
- CCL25 (C-C motif chemokine ligand 25)
- CCND2 (cyclin D2)
- CD44 (CD44 molecule (IN blood group))
- CEP104 (centrosomal protein 104)
- CETN1 (centrin 1)
- CFH (complement factor H)
- CHD8 (chromodomain helicase DNA binding protein 8)
- CLDN15 (claudin 15)
- CLDN7 (claudin 7)
- CLN8 (CLN8 transmembrane ER and ERGIC protein)
- CLU (clusterin)
- COPZ1 (coat protein complex I subunit zeta 1)
- COPZ2 (coat protein complex I subunit zeta 2)
- CPN2 (carboxypeptidase N subunit 2)
- CYP51A1 (cytochrome P450 family 51 subfamily A member 1)
- DDX28 (DEAD-box helicase 28)
- DDX31 (DEAD-box helicase 31)
- DGCR11 (DiGeorge syndrome critical region gene 11)
- DTNA (dystrobrevin alpha)
- DTX2 (deltex E3 ubiquitin ligase 2)
- DYRK2 (dual specificity tyrosine phosphorylation regulated kinase 2)
- DYSF (dysferlin)
- EI24 (EI24 autophagy associated transmembrane protein)
- ELF5 (E74 like ETS transcription factor 5)
- EN1 (engrailed homeobox 1)
- EPOR (erythropoietin receptor)
- FAIM (Fas apoptotic inhibitory molecule)
- FAM149B1 (family with sequence similarity 149 member B1)
- FAM174C (family with sequence similarity 174 member C)
- FGA (fibrinogen alpha chain)
- FRY (FRY microtubule binding protein)
- GPR107 (G protein-coupled receptor 107)
- H2BC4 (H2B clustered histone 4)
- HAVCR1 (hepatitis A virus cellular receptor 1)
- HNF4G (hepatocyte nuclear factor 4 gamma)
- HOMER2 (homer scaffold protein 2)
- HSPG2 (heparan sulfate proteoglycan 2)
- IFNW1 (interferon omega 1)
- IGFBP1 (insulin like growth factor binding protein 1)
- IKBKB (inhibitor of nuclear factor kappa B kinase subunit beta)
- INKA2 (inka box actin regulator 2)
- ITGA2B (integrin subunit alpha 2b)
- ITPR1 (inositol 1,4,5-trisphosphate receptor type 1)
- JPT2 (Jupiter microtubule associated homolog 2)
- KAT8 (lysine acetyltransferase 8)
- KCNK5 (potassium two pore domain channel subfamily K member 5)
- KDM4A (lysine demethylase 4A)
- KYAT3 (kynurenine aminotransferase 3)
- LSM14A (LSM14A mRNA processing body assembly factor)
- LY75 (lymphocyte antigen 75)
- MIA2 (MIA SH3 domain ER export factor 2)
- NABP1 (nucleic acid binding protein 1)
- NALF1 (NALCN channel auxiliary factor 1)
- NOTCH1 (notch receptor 1)
- NOX4 (NADPH oxidase 4)
- NTRK2 (neurotrophic receptor tyrosine kinase 2)
- ODR4 (odr-4 GPCR localization factor homolog)
- OXSR1 (oxidative stress responsive kinase 1)
- P4HA2 (prolyl 4-hydroxylase subunit alpha 2)
- PCGF2 (polycomb group ring finger 2)
- PHKB (phosphorylase kinase regulatory subunit beta)
- PLCE1 (phospholipase C epsilon 1)
- PNP (purine nucleoside phosphorylase)
- PSMA2 (proteasome 20S subunit alpha 2)
- PSTPIP2 (proline-serine-threonine phosphatase interacting protein 2)
- PWP1 (PWP1 homolog, endonuclein)
- RAB3GAP2 (RAB3 GTPase activating non-catalytic protein subunit 2)
- RAD50 (RAD50 double strand break repair protein)
- RASL12 (RAS like family 12)
- REG1CP (regenerating family member 1 gamma, pseudogene)
- RENBP (renin binding protein)
- SH3BP5 (SH3 domain binding protein 5)
- SLC14A2 (solute carrier family 14 member 2)
- SORBS3 (sorbin and SH3 domain containing 3)
- SZRD1 (SUZ RNA binding domain containing 1)
- TAF1A (TATA-box binding protein associated factor, RNA polymerase I subunit A)
- TCP10L3 (t-complex 10 like 3 (pseudogene))
- TLCD3A (TLC domain containing 3A)
- TP53BP1 (tumor protein p53 binding protein 1)
- UBE2C (ubiquitin conjugating enzyme E2 C)
- UBQLN2 (ubiquilin 2)
- UTP14A (UTP14A small subunit processome component)
- WASHC3 (WASH complex subunit 3)
- WFDC8 (WAP four-disulfide core domain 8)

Down-regulated or lower (89):
- ACOT7 (acyl-CoA thioesterase 7)
- AKR1C1 (aldo-keto reductase family 1 member C1)
- ANKRD2 (ankyrin repeat domain 2)
- AOX1 (aldehyde oxidase 1)
- AP3S2 (adaptor related protein complex 3 subunit sigma 2)
- ARFGEF1 (ARF guanine nucleotide exchange factor 1)
- ARMH3 (armadillo like helical domain containing 3)
- ASB4 (ankyrin repeat and SOCS box containing 4)
- ASGR2 (asialoglycoprotein receptor 2)
- ASPM (assembly factor for spindle microtubules)
- ATP5MG (ATP synthase membrane subunit g)
- AZI2 (5-azacytidine induced 2)
- B4GALT1 (beta-1,4-galactosyltransferase 1)
- BACE2 (beta-secretase 2)
- BMAL1 (basic helix-loop-helix ARNT like 1)
- CALCRL (calcitonin receptor like receptor)
- CASP3 (caspase 3)
- CASP7 (caspase 7)
- CBX8 (chromobox 8)
- CCZ1 (CCZ1 vacuolar protein trafficking and biogenesis associated)
- CD209 (CD209 molecule)
- CDHR1 (cadherin related family member 1)
- CEP135 (centrosomal protein 135)
- CRISP3 (cysteine rich secretory protein 3)
- CRK (CRK proto-oncogene, adaptor protein)
- CROCC (ciliary rootlet coiled-coil, rootletin)
- CRY2 (cryptochrome circadian regulator 2)
- CRYAB (crystallin alpha B)
- CRYZL1 (crystallin zeta like 1)
- CTSD (cathepsin D)
- CWH43 (cell wall biogenesis 43 C-terminal homolog)
- CYB5B (cytochrome b5 type B)
- CYP2E1 (cytochrome P450 family 2 subfamily E member 1)
- DDB2 (damage specific DNA binding protein 2)
- DDX47 (DEAD-box helicase 47)
- DIAPH1 (diaphanous related formin 1)
- DLG3 (discs large MAGUK scaffold protein 3)
- DNAJB1 (DnaJ heat shock protein family (Hsp40) member B1)
- DNAJC9 (DnaJ heat shock protein family (Hsp40) member C9)
- DPF2 (double PHD fingers 2)
- DSP (desmoplakin)
- EIF1 (eukaryotic translation initiation factor 1)
- ELAVL4 (ELAV like RNA binding protein 4)
- ELK4 (ETS transcription factor ELK4)
- EPS8 (EGFR pathway substrate 8, signaling adaptor)
- FAM222B (family with sequence similarity 222 member B)
- FBP2 (fructose-bisphosphatase 2)
- FEV (FEV transcription factor, ETS family member)
- FHL1 (four and a half LIM domains 1)
- FKBP1A (FKBP prolyl isomerase 1A)
- GATA3 (GATA binding protein 3)
- GNA11 (G protein subunit alpha 11)
- GNL3L (G protein nucleolar 3 like)
- GZMB (granzyme B)
- H2BC8 (H2B clustered histone 8)
- HBS1L (HBS1 like translational GTPase)
- HEPH (hephaestin)
- HLF (HLF transcription factor, PAR bZIP family member)
- HLTF (helicase like transcription factor)
- ITGB3 (integrin subunit beta 3)
- ITSN1 (intersectin 1)
- JMJD6 (jumonji domain containing 6, arginine demethylase and lysine hydroxylase)
- KAZN (kazrin, periplakin interacting protein)
- KPLCE (KPRP N-terminal and LCE C-terminal like protein)
- LAMA3 (laminin subunit alpha 3)
- LHX1 (LIM homeobox 1)
- MAPKAPK2 (MAPK activated protein kinase 2)
- MAPKAPK5 (MAPK activated protein kinase 5)
- NPBWR2 (neuropeptides B and W receptor 2)
- NR2F6 (nuclear receptor subfamily 2 group F member 6)
- OR10J1 (olfactory receptor family 10 subfamily J member 1)
- PAK6 (p21 (RAC1) activated kinase 6)
- PLPP1 (phospholipid phosphatase 1)
- PMP22 (peripheral myelin protein 22)
- PMPCA (peptidase, mitochondrial processing subunit alpha)
- PNLIPRP2 (pancreatic lipase related protein 2 (gene/pseudogene))
- RAB31 (RAB31, member RAS oncogene family)
- RARB (retinoic acid receptor beta)
- RBM15B (RNA binding motif protein 15B)
- RFX5 (regulatory factor X5)
- RPL39L (ribosomal protein L39 like)
- SINHCAF (SIN3-HDAC complex associated factor)
- SKIC2 (SKI2 subunit of superkiller complex)
- SMNDC1 (survival motor neuron domain containing 1)
- ST3GAL6 (ST3 beta-galactoside alpha-2,3-sialyltransferase 6)
- TALDO1 (transaldolase 1)
- TEAD3 (TEA domain transcription factor 3)
- TPD52L2 (TPD52 like 2)
- VCAN (versican)
